Set: HIPK2_defectivemutant_17_GDS1793
Species: Homo sapiens
Database: Harmonizome dataset GEO Signatures of Differentially Expressed Genes for Kinase Perturbations
Study: GDS1793
Link: http://www.ncbi.nlm.nih.gov/geo/query/acc.cgi?acc=GDS1793
Set type: kinase perturbation
Association: gene-kinase associations by differential expression of gene following perturbation of kinase
Measurement: gene expression by microarray

Increased expression (300):
YIPF4 WSB2 DYRK2 SDK2 CNOT6L SMAD4 ACO1 USP24 LASP1 NKX2-6 PCOLCE2 ZNF384 RFLNB ETAA1 PSMD11 MYCBP RAB14 STK10 ACAT1 PMVK MKS1 DOCK11 ZNF704 GATAD2B EPB41L3
MACROH2A2 HNRNPA0 ZFR AKR1A1 SYT11 PTPN3 F2R CLCN5 ZNF408 HAUS4 NDN FAM13B FGD5 AGFG2 ORC4 HMGCS1 SLIT2 PSMC2 DUSP16 YBX1 NANS CD53 STAG1 TARBP2 GLG1
METTL4 RABEPK ITGB2 BCKDHB RNF121 SNX33 SCP2 EFHC1 PFKFB3 FICD CHST14 TMOD3 HOOK3 KCNA1 SENP6 RPN1 PLPPR1 C8orf58 TMEM50A SPINT2 ENDOD1 LRRC47 RTN1 C18orf32 BTNL9
ZBTB10 C10orf88 RPF1 PCNP HSPA9 TIMCC GPC6 CDS2 MIER2 RNF170 FNDC3B TMA16 REEP3 ATP2B1 MAP4 PHKA1 MTHFD1 ENTPD4 GTPBP2 TSNAX C6orf62 RUNX2 NKX2-4 KRABD3 TMTC3
PCSK1N PTPDC1 NUFIP2 XIAP NTRK3 RAB1A PLXNA2 GSAP RAD18 CLGN MTMR3 BOD1L1 RMI1 NLK SYS1 CCDC47 SPTBN1 GOLGA3 SATB1 STOX2 AMER1 STRADB VAPB ARPC1A WDR89
NUP54 ACTN4 IFNAR1 TRRAP TFB2M TMEM127 STAU1 HNRNPR PHF8 RAB3GAP2 DIS3 SCARB2 PRDM15 EXOC6 OLA1 ZNF24 SLC39A10 TPRG1L ZBTB7A COPA GORASP2 FLCN PSMB1 PBRM1 ARHGAP24
GGA3 SPRED3 C6orf89 RHOBTB3 TMEM60 SLC7A6 ADCY1 AGPAT4 SCN4A SMU1 WARS2 WBP1 SLC35A5 LGALSL MAP7D2 RESP18 MOSMO P4HA1 MPV17 TGFBR1 SH3GLB1 OLFM1 CCT2 RHEB ZNF407
RAB5A THRB UBE2I SRSF7 ACTG1 DNMT3A PTDSS2 FASTKD2 ANKRA2 TRIP4 KANSL2 SNX18 CDKL3 NCALD AKAP8 ZNF827 MYO5B HMGCLL1 PBX2 ACBD5 CHRNB2 ERRFI1 NUP42 KLF7 CLN5
TCP1 UBE4A KCNQ5 SPATA9 MUTYH AMIGO1 EDNRB FGF7 LGALS9B HIP1 MINDY1 UXS1 SLC25A44 NHLRC3 MED11 GDE1 AQP8 DAPK2 HIBADH PPP3CB CASQ1 UBXN4 ZNF729 EDEM3 LAMP1
ACTR3 ZNF207 SPOUT1 PCNX3 CELSR2 ZSCAN12 COQ3 GAN IRAK1BP1 CNTN1 PLEKHF2 SEPTIN7 PLPP5 DNAJB2 POLR3C CCDC39 PSMB6 ELAVL2 DCAF15 ABCC12 GSS SLC7A1 TACC1 CRAMP1 MATR3
KBTBD3 ETS1 AP3B1 EIF3E GMFG LCOR AGPAT3 TRPM4 CD300LF ADGRF4 DRC11 NAT14 RCC1L NSD2 S100A5 TOX4 PALLD CHD9 MRPL24 JMJD1C CCDC61 PLPP2 UGP2 FIBP RAB39B
MDC1 FANCB ATXN2L SF3B1 RFX7 PPRC1 PCSK7 TMCC1 VIPAS39 ROR2 PLEC RGL2 TCAF1 MTMR9 ACTB CCAR2 SDAD1 GOT2 MTA3 DPAGT1 CDV3 POFUT4 CYFIP1 WDR33 U2AF2

Decreased expression (300):
PLP1, ETFB, EPB41L2, TMX4, B3GNT1, TMBIM6, SUDS3, WDR53, PPP4R2, RPP14, LIMD1, CACNB3, EXOSC7, RASA3, RNF168, RANBP17, MAP3K3, GPHN, NDRG2, MAOB, CDK19, DHX30, CHGB, RPUSD4, TYW3,
MMD2, HRAS, LRRC2, ZNF496, MTERF2, SAE1, NECTIN2, NMT2, ZNRF2, GID4, NR2F1, RPP40, ENY2, ABT1, EGLN2, FBXO10, MRPS6, ZMYND19, MICU2, SHISA4, DHX40, MAPK4, NDUFA2, TMEM126A, GCLC,
LZIC, TMED1, RNF19A, DLK2, MAGOHB, DNAAF2, RPS3, UBXN7, YWHAB, PHOSPHO2, UBE3C, CGGBP1, RANBP10, PDF, QDPR, AK2, CTSD, PAK1IP1, MOB4, WDR43, TXNL4B, HACD2, MTHFD1L, RSBN1, LY86,
UXT, MBTPS1, SEMA5B, PCDH7, LRRC42, ASCC3, YARS2, MCL1, PMS1, SEC63, CELSR3, CHP1, MAD2L2, CCDC167, SGPP1, CHGA, UBA5, UTP4, SFR1, PREPL, LAMTOR5, XAB2, DYNC2LI1, CKS1B, BLOC1S5,
EEFSEC, KPNB1, RFC2, MICOS10, NKD2, FPGT, VTI1B, SARS1, GSKIP, EIF4ENIF1, KIAA1143, IFT22, NDUFS4, ATP9B, CCNDBP1, NSMCE2, PPIH, IMMP2L, NDUFAF2, DAP, ATP5PB, CHST7, ATP6V0B, PSAT1, ABHD17C,
UBE2E3, UBXN6, TMCO1, DNAJC15, LRRC40, NAA38, BBS10, IL1RAPL1, SEC22C, COL4A5, CBX1, SEC61G, KCTD6, IFT80, TMEM160, SNRPD2, MVB12B, INTS11, RNF115, SPRED1, CEPT1, TCP11L2, KRTDAP, ADSS1, MEGF10,
MRPL28, FRA10AC1, MTUS1, EID1, SART1, RCBTB2, EMC3, SOX2, TTC28, EMC4, PEX11B, CLPP, TBC1D4, WDR45, LRWD1, ACTR2, SMYD2, PNCK, LRRN1, PPM1A, NARF, SERGEF, PAPOLG, HINT1, FASTKD5,
NANP, KANK4, SLC25A32, BAG1, ADPRS, RBM26, PLEKHO1, STK16, PGCKA1, PAF1, OFD1, SF3B2, ELP3, PIGK, SPCS1, ADCK1, DNAJB6, TSPAN5, M6PR, USP39, MRPS34, EIF3K, CEP19, PDP1, EIF2B4,
MSL3, ZRANB1, XRCC1, TMEM178A, COMMD3, ZNF398, OSER1, DAB1, AZI2, SNX16, ERGIC3, TPI1, DSEL, SSRP1, LRPAP1, GARRE1, PANX1, ERO1A, SAMD1, KIAA0319L, MYO18A, LZTS2, CLDN22, PSMC3IP, VPS26A,
FERRY3, MTAP, COP1, MED23, MPZ, ZNRD2, ORMDL1, IBA57, ITPR3, TSC22D3, DCTN2, CBX5, ZMYM1, RHOC, TMEM185B, CTTNBP2NL, PUS3, SNAP91, RGP1, GSTM3, BCL7C, PPP1R21, PLEKHA8, ZHX2, ASPNAT,
ZBTB35, ME1, CDC37L1, COX7A2, DLAT, MID1IP1, RCHY1, CHST11, ZUP1, DTYMK, ARFIP1, SNAPC2, TMEM135, STEEP1, GNE, PIM2, RPL12, PEX26, IFT81, ALDH18A1, SLITRK1, TMUB2, FAM50A, BET1L, ZMYM2,
GRWD1, CYB5A, CDADC1, DLC1, RPA3, CYB5B, TMEM163, GYG1, CCDC51, TCAP, HAUS6, PRMT8, LIG1, FIGN, TBC1D19, CFDP1, SKAP2, MRPS18C, NXPE4, ITM2A, RELL1, UFD1, ANKS1B, PHLPP1, CAND2
